KDM6A
Homo sapiens, Harmonizome dataset CM4AI KOLF21J CRISPRi Gene Perturbation Atlas

lysine (K)-specific demethylase 6A. This gene is located on the X chromosome and is the corresponding locus to a Y-linked gene which encodes a tetratricopeptide repeat (TPR) protein. The encoded protein of this gene contains a JmjC-domain and catalyzes the demethylation of tri/dimethylated histone H3. Multiple alternatively spliced transcript variants have been found for this gene. [provided by RefSeq, Apr 2014] (NCBI Entrez Gene Database, 7403)

Set type: gene perturbation
Association: gene-gene perturbation associations by differential expression of gene A following perturbation of gene B
Measurement: gene expression by RNA-seq

Increased expression (240):
PGC, GPR75, PLEKHG7, CD6, PDE6C, SLC6A7, CDH5, USP26, ZNF492, SCGN, MS4A4E, SACK1C, KLHL35, RAB44, IAPP, MSX1, ZSWIM2, WNT11, ERVFRD-1, CLDN9, CCDC17, PCDHB11, RHOXF2, KLHL33, PCDHA3,
DUXA, SCN2B, ALOX15, TRPV2, CA7, ADAMTSL5, SFTPB, RPL3L, NLRP10, F2, MAGED4, C8orf74, SYCE3, PNOC, AVPR2, SLC39A4, OR8A1, PPBP, NANOS3, HES4, ELSPBP1, UCP1, DDR1, APOA2, GRIA2,
SSTR5, ASPA, GNRH2, HSPB6, LRTM3, CCDC198, DNAI7, GASK1B, DEPP1, GUCY1A1, MYOCOS, GGTA1, GOLGA6L7, SELE, ELFN2, RAG2, CCDC187, RNF227, COXFA4L3, OR1R1, SPMAP2L, PRR20G, TBC1D3I, OOSP4A, C20orf204,
H4C14, PEAK3, CFAP206, DYNLT4, PNLIPRP1, MYH6, RCVRN, IL16, NPIPB8, NPIPB7, GPR83, STARD6, PCK1, RGS21, CCR4, GJD4, OR2L2, C1QTNF9, SYT15, IMPG1, PLN, OTOR, TAF9B, RSPH4A, ANO3,
ACSL5, ZNF729, PROC, MYPN, HSPA4, GPR37L1, TBX5, PARP15, CHRM1, MT1A, FUT3, SLC7A4, FSHR, KLK3, FZD1, CNGB3, GLT6D1, AMN, TRPM5, LY9, TMEM86B, RHAG, SIGLEC15, WFDC10A, VAX2,
NT5DC4, BCO1, COX7B2, PDK4, OLFML1, CLRN2, DEFB107B, CCL27, S100A14, ADGRA1, GP2, OTC, C17orf107, ADAM7, PCDHGA8, TOPAZ1, CGB7, FOSB, ZMYND15, SLC6A12, NIPAL4, ONECUT1, HCRT, IL10RA, TAS2R10,
SGCG, CCDC87, CYP17A1, PGR, SMPD1, HOXB1, OR5A2, RHOJ, MB, FCER1G, PRR29, PRDM13, LGALS2, RNF139, GOLGA8J, ATP1A4, BHLHA15, MAS1, FOXB2, CHTF8, MRGPRX3, LGALS14, ANGPTL5, KRT40, MYLK2,
TGM7, CLHC1, AOC1, THEM5, TSPAN19, CIB4, DKK2, C11orf42, LAS1L, ZC3H11B, C10orf105, IDI2, RBM22, B3GNT9, ANGPT4, STRIT1, PCDHA6, ASMT, UBOX5, APPL2, DARS1, SLC4A9, ALOX15B, MRO, FRG1,
ARHGDIB, CCNA1, CRHR1, ECHDC3, IRF7, ADIPOR2, SLCO4A1, ATP12A, NEK7, BRD8, PGM5, SLC25A53, GREB1, NUP88, ADK, UQCRFS1, MITD1, FSTL5, MXD4, TARS2, CARMIL1, PCID2, ARNT, ATP8B3, AGAP3,
KLF13, PACRGL, PRR36, POLR2J, KANK2, RAB5C, HTR2C, RBBP7, R3HDM1, IL17RE, CEP41, RPUSD3, BLOC1S2, ZNF689, TRIM24

Decreased expression (124):
- C9orf43 (chromosome 9 open reading frame 43)
- ADRB2 (adrenoceptor beta 2)
- TRPC6 (transient receptor potential cation channel subfamily C member 6)
- ATP8A2 (ATPase phospholipid transporting 8A2)
- NOTUM (notum, palmitoleoyl-protein carboxylesterase)
- LOC114841035 (uncharacterized LOC114841035)
- KCNIP3 (potassium voltage-gated channel interacting protein 3)
- PLEKHM2 (pleckstrin homology and RUN domain containing M2)
- ATOH7 (atonal bHLH transcription factor 7)
- PRSS22 (serine protease 22)
- TCF3 (transcription factor 3)
- ZBBX (zinc finger B-box domain containing)
- MSANTD2 (Myb/SANT DNA binding domain containing 2)
- MCRS1 (microspherule protein 1)
- TMEM86A (transmembrane protein 86A)
- CBFA2T3 (CBFA2/RUNX1 partner transcriptional co-repressor 3)
- SLC26A1 (solute carrier family 26 member 1)
- FAM167A (family with sequence similarity 167 member A)
- PARP3 (poly(ADP-ribose) polymerase family member 3)
- MYZAP (myocardial zonula adherens protein)
- ACSL6 (acyl-CoA synthetase long chain family member 6)
- ADRB3 (adrenoceptor beta 3)
- RAB3C (RAB3C, member RAS oncogene family)
- FMR1NB (FMR1 neighbor)
- TACR2 (tachykinin receptor 2)
- NR1I3 (nuclear receptor subfamily 1 group I member 3)
- AGT (angiotensinogen)
- THPO (thrombopoietin)
- TNFRSF18 (TNF receptor superfamily member 18)
- TLE6 (TLE family member 6, subcortical maternal complex member)
- MAP1LC3B (microtubule associated protein 1 light chain 3 beta)
- IZUMO1 (izumo sperm-oocyte fusion 1)
- MYT1L (myelin transcription factor 1 like)
- UPK3A (uroplakin 3A)
- ARMCX6 (armadillo repeat containing X-linked 6)
- C14orf119 (chromosome 14 open reading frame 119)
- ALDH3A1 (aldehyde dehydrogenase 3 family member A1)
- HDAC3 (histone deacetylase 3)
- NYX (nyctalopin)
- ETV3L (ETS variant transcription factor 3 like)
- PIH1D2 (PIH1 domain containing 2)
- SSUH2 (ssu-2 homolog)
- DCAF12L2 (DDB1 and CUL4 associated factor 12 like 2)
- HUS1B (HUS1 checkpoint clamp component B)
- PSKH1 (protein serine kinase H1)
- GDPD4 (glycerophosphodiester phosphodiesterase domain containing 4)
- CEACAM19 (CEA cell adhesion molecule 19)
- LYL1 (LYL1 basic helix-loop-helix family member)
- KCTD21 (potassium channel tetramerization domain containing 21)
- PON3 (paraoxonase 3)
- SYBU (syntabulin)
- KCNJ12 (potassium inwardly rectifying channel subfamily J member 12)
- FDXACB1 (ferredoxin-fold anticodon binding domain containing 1)
- CCSER1 (coiled-coil serine rich protein 1)
- SPIRE2 (spire type actin nucleation factor 2)
- RIOK2 (RIO kinase 2)
- RNF128 (ring finger protein 128)
- FRAT1 (FRAT regulator of Wnt signaling pathway 1)
- VPS37D (VPS37D subunit of ESCRT-I)
- C6orf52 (chromosome 6 open reading frame 52)
- RNF41 (ring finger protein 41)
- PCSK1 (proprotein convertase subtilisin/kexin type 1)
- CTBS (chitobiase)
- GORASP2 (golgi reassembly stacking protein 2)
- NXPE3 (neurexophilin and PC-esterase domain family member 3)
- GPR161 (G protein-coupled receptor 161)
- TAGLN2 (transgelin 2)
- TTPAL (alpha tocopherol transfer protein like)
- IL17RD (interleukin 17 receptor D)
- GAK (cyclin G associated kinase)
- MRPL51 (mitochondrial ribosomal protein L51)
- DHCR7 (7-dehydrocholesterol reductase)
- AS3MT (arsenite methyltransferase)
- COA4 (cytochrome c oxidase assembly factor 4 homolog)
- H2BC5 (H2B clustered histone 5)
- HTR3A (5-hydroxytryptamine receptor 3A)
- PSMB7 (proteasome 20S subunit beta 7)
- GON7 (GON7 subunit of KEOPS complex)
- OXSM (3-oxoacyl-ACP synthase, mitochondrial)
- PRIM1 (DNA primase subunit 1)
- ESR2 (estrogen receptor 2)
- C2CD5 (C2 calcium dependent domain containing 5)
- AP1G1 (adaptor related protein complex 1 subunit gamma 1)
- YBEY (ybeY metalloendoribonuclease)
- DPY19L1 (dpy-19 like C-mannosyltransferase 1)
- ARHGAP27 (Rho GTPase activating protein 27)
- CEP70 (centrosomal protein 70)
- KCNG2 (potassium voltage-gated channel modifier subfamily G member 2)
- ABHD14A (abhydrolase domain containing 14A)
- SERPINI2 (serpin family I member 2)
- ZNF614 (zinc finger protein 614)
- EFEMP2 (EGF-like fibulin extracellular matrix protein 2)
- ARL1 (ARF like GTPase 1)
- COG6 (component of oligomeric golgi complex 6)
- MRPS7 (mitochondrial ribosomal protein S7)
- CFAP54 (cilia and flagella associated protein 54)
- HSPB8 (heat shock protein family B (small) member 8)
- DPAGT1 (dolichyl-phosphate N-acetylglucosaminephosphotransferase 1)
- ASB16 (ankyrin repeat and SOCS box containing 16)
- RTBDN (retbindin)
- GTPBP10 (GTP binding protein 10)
- ILK (integrin linked kinase)
- GMPR (guanosine monophosphate reductase)
- PDZK1 (PDZ domain containing 1)
- ZNF630 (zinc finger protein 630)
- ALDH18A1 (aldehyde dehydrogenase 18 family member A1)
- MRPS33 (mitochondrial ribosomal protein S33)
- ISYNA1 (inositol-3-phosphate synthase 1)
- ZNF528 (zinc finger protein 528)
- TCTN3 (tectonic family member 3)
- HACL1 (2-hydroxyacyl-CoA lyase 1)
- ETFRF1 (electron transfer flavoprotein regulatory factor 1)
- IREB2 (iron responsive element binding protein 2)
- PHYKPL (5-phosphohydroxy-L-lysine phospho-lyase)
- ZNF268 (zinc finger protein 268)
- PPP2R2A (protein phosphatase 2 regulatory subunit Balpha)
- MFSD11 (major facilitator superfamily domain containing 11)
- KLHL21 (kelch like family member 21)
- DNAJC28 (DnaJ heat shock protein family (Hsp40) member C28)
- ATP1B1 (ATPase Na+/K+ transporting subunit beta 1)
- RPL32 (ribosomal protein L32)
- SELENOS (selenoprotein S)
- LYPLA1 (lysophospholipase 1)
- ACAA2 (acetyl-CoA acyltransferase 2)
